Organism: Homo sapiens
Source: Harmonizome dataset LINCS L1000 CMAP Chemical Perturbation Consensus Signatures
Set type: small molecule perturbation
Association: gene-small molecule associations by differential expression of gene following small molecule perturbation
Measurement: gene expression by L1000 assay

Increased expression (34):
- STAP2 (signal transducing adaptor family member 2)
- GATA3 (GATA binding protein 3)
- FMO4 (flavin containing dimethylaniline monoxygenase 4)
- PRRG1 (proline rich and Gla domain 1)
- FBXO11 (F-box protein 11)
- KDSR (3-ketodihydrosphingosine reductase)
- CASP2 (caspase 2)
- CHEK2 (checkpoint kinase 2)
- SPTLC1 (serine palmitoyltransferase long chain base subunit 1)
- ZNF286A (zinc finger protein 286A)
- NRN1 (neuritin 1)
- PRKAA2 (protein kinase AMP-activated catalytic subunit alpha 2)
- SEC14L5 (SEC14 like lipid binding 5)
- KLHL21 (kelch like family member 21)
- EXOC6B (exocyst complex component 6B)
- CXCR4 (C-X-C motif chemokine receptor 4)
- SHOC2 (SHOC2 leucine rich repeat scaffold protein)
- OPTN (optineurin)
- ITM2A (integral membrane protein 2A)
- SDCBP (syndecan binding protein)
- CLCA4 (chloride channel accessory 4)
- PFKL (phosphofructokinase, liver type)
- UNC5C (unc-5 netrin receptor C)
- KCNK1 (potassium two pore domain channel subfamily K member 1)
- LRRC75B (leucine rich repeat containing 75B)
- FLT3LG (fms related receptor tyrosine kinase 3 ligand)
- KCNJ2 (potassium inwardly rectifying channel subfamily J member 2)
- TMEM209 (transmembrane protein 209)
- VSNL1 (visinin like 1)
- GNE (glucosamine (UDP-N-acetyl)-2-epimerase/N-acetylmannosamine kinase)
- ATP6V1D (ATPase H+ transporting V1 subunit D)
- ADM (adrenomedullin)
- JAM2 (junctional adhesion molecule 2)
- GOLPH3L (golgi phosphoprotein 3 like)

Decreased expression (39):
STUB1 CDC45 ECI1 CUEDC1 COQ4 VCX2 GRAP2 CSH1 SOX5 OSGEP RHOT2 FADS1 MYT1 LUC7L ZNF133 NCF2 TYMS CNOT6 KLF3-AS1 TBL3 CCNH ERC1 FLAD1 TSR3 EFCAB6
ZNF821 MRPL28 MAGEC2 ERCC1 DNM1L ANTKMT NBN SIL1 LMNA CIAO3 MACF1 ARPC1B GSTCD CACNA1B

Gene set: indisulam
